# CPC001 PC3 6H-ginsenoside-rc-10.0

Organism: Homo sapiens
Source: Enrichr library LINCS L1000 Chem Pert
Set type: genes differentially expressed after treatment with a drug or compound
Resource: https://clue.io/

Up-regulated or higher (33):
HSPG2, AMPD2, MPP3, COIL, ASF1A, TAPBPL, NRF1, ATF1, KCND3, ZXDB, NR5A2, CD164, ZNF821, BDH2, PSG3, HTR3A, KDM5B, COPS8, IGHM, NPDC1, DRD1, COPS7B, ABCC6, TRAM2, AMDHD2,
ZXDC, ZNF83, PTPRC, ICAM2, S100A13, BMP3, PUS7L, HNRNPH3

Down-regulated or lower (20):
- ATP8A2 (ATPase phospholipid transporting 8A2)
- ZNF783 (zinc finger protein 783)
- ST3GAL5 (ST3 beta-galactoside alpha-2,3-sialyltransferase 5)
- DNAJC9 (DnaJ heat shock protein family (Hsp40) member C9)
- DPT (dermatopontin)
- PSMC6 (proteasome 26S subunit, ATPase 6)
- NR0B1 (nuclear receptor subfamily 0 group B member 1)
- ERBIN (erbb2 interacting protein)
- BABAM2 (BRISC and BRCA1 A complex member 2)
- DPYD (dihydropyrimidine dehydrogenase)
- ARHGAP15 (Rho GTPase activating protein 15)
- ZNHIT2 (zinc finger HIT-type containing 2)
- CD209 (CD209 molecule)
- VCL (vinculin)
- ACSBG1 (acyl-CoA synthetase bubblegum family member 1)
- FANCI (FA complementation group I)
- CIB2 (calcium and integrin binding family member 2)
- REX1BD (required for excision 1-B domain containing)
- ADCY2 (adenylate cyclase 2)
- CELSR3 (cadherin EGF LAG seven-pass G-type receptor 3)
